Organism: Homo sapiens
Source: Harmonizome dataset LINCS L1000 CMAP Chemical Perturbation Consensus Signatures
Set type: small molecule perturbation
Association: gene-small molecule associations by differential expression of gene following small molecule perturbation
Measurement: gene expression by L1000 assay

Increased expression (5):
TBX2, EGR1, PTGS2, CXCL2, ETV7

Decreased expression (7):
PCCB, JUN, TM9SF3, MACF1, NKX2-2, PIWIL1, IDH2

Set: GALR2_GALP
